Organism: Homo sapiens
Source: Harmonizome dataset DeepCoverMOA Drug Mechanisms of Action
Set type: drug perturbation
Association: gene-small molecule associations by differential expression of gene following small molecule perturbation
Measurement: protein expression by mass spectrometry

High expression (99):
- APOB (apolipoprotein B)
- NDFIP1 (Nedd4 family interacting protein 1)
- LAPTM4A (lysosomal protein transmembrane 4 alpha)
- TMEM59 (transmembrane protein 59)
- APOE (apolipoprotein E)
- NDFIP2 (Nedd4 family interacting protein 2)
- ITM2B (integral membrane protein 2B)
- ITM2C (integral membrane protein 2C)
- ABHD2 (abhydrolase domain containing 2, acylglycerol lipase)
- HMGCR (3-hydroxy-3-methylglutaryl-CoA reductase)
- HMGCS1 (3-hydroxy-3-methylglutaryl-CoA synthase 1)
- FDFT1 (farnesyl-diphosphate farnesyltransferase 1)
- TNFSF9 (TNF superfamily member 9)
- APLP2 (amyloid beta precursor like protein 2)
- SQLE (squalene epoxidase)
- LRP10 (LDL receptor related protein 10)
- AREG (amphiregulin)
- PSAP (prosaposin)
- NCOA4 (nuclear receptor coactivator 4)
- MAP1LC3B2 (microtubule associated protein 1 light chain 3 beta 2)
- RNF149 (ring finger protein 149)
- F10 (coagulation factor X)
- B4GALT5 (beta-1,4-galactosyltransferase 5)
- PPP1R15A (protein phosphatase 1 regulatory subunit 15A)
- PCSK9 (proprotein convertase subtilisin/kexin type 9)
- SPINT2 (serine peptidase inhibitor, Kunitz type 2)
- APP (amyloid beta precursor protein)
- HGFAC (HGF activator)
- LDLR (low density lipoprotein receptor)
- TAX1BP1 (Tax1 binding protein 1)
- TNFRSF10D (TNF receptor superfamily member 10d)
- SCD (stearoyl-CoA desaturase)
- ELOVL6 (ELOVL fatty acid elongase 6)
- IDI1 (isopentenyl-diphosphate delta isomerase 1)
- NBR1 (NBR1 autophagy cargo receptor)
- ACSS2 (acyl-CoA synthetase short chain family member 2)
- FGF19 (fibroblast growth factor 19)
- TNFRSF10B (TNF receptor superfamily member 10b)
- FGFBP1 (fibroblast growth factor binding protein 1)
- SLC16A6 (solute carrier family 16 member 6)
- OSMR (oncostatin M receptor)
- UGCG (UDP-glucose ceramide glucosyltransferase)
- SQSTM1 (sequestosome 1)
- FBXW2 (F-box and WD repeat domain containing 2)
- TNFRSF1A (TNF receptor superfamily member 1A)
- RNF130 (ring finger protein 130)
- NPDC1 (neural proliferation, differentiation and control 1)
- DHCR7 (7-dehydrocholesterol reductase)
- IL6ST (interleukin 6 cytokine family signal transducer)
- PLK4 (polo like kinase 4)
- HSD17B7 (hydroxysteroid 17-beta dehydrogenase 7)
- IFNGR1 (interferon gamma receptor 1)
- TNFRSF12A (TNF receptor superfamily member 12A)
- MVK (mevalonate kinase)
- F2RL1 (F2R like trypsin receptor 1)
- ERG28 (ergosterol biosynthesis 28 homolog)
- LRP12 (LDL receptor related protein 12)
- H1-0 (H1.0 linker histone)
- TMEM200A (transmembrane protein 200A)
- PLD3 (phospholipase D family member 3)
- ACAT2 (acetyl-CoA acetyltransferase 2)
- MFGE8 (milk fat globule EGF and factor V/VIII domain containing)
- LSS (lanosterol synthase)
- GJC1 (gap junction protein gamma 1)
- ANKRD36 (ankyrin repeat domain 36)
- MYRF (myelin regulatory factor)
- FAT1 (FAT atypical cadherin 1)
- IL13RA1 (interleukin 13 receptor subunit alpha 1)
- FGFR4 (fibroblast growth factor receptor 4)
- SDC4 (syndecan 4)
- NRP1 (neuropilin 1)
- CRIM1 (cysteine rich transmembrane BMP regulator 1)
- TM7SF2 (transmembrane 7 superfamily member 2)
- STARD4 (StAR related lipid transfer domain containing 4)
- PTPRS (protein tyrosine phosphatase receptor type S)
- LIFR (LIF receptor subunit alpha)
- TNFRSF21 (TNF receptor superfamily member 21)
- SERPINE1 (serpin family E member 1)
- CLDND1 (claudin domain containing 1)
- SERINC3 (serine incorporator 3)
- MFAP3L (microfibril associated protein 3 like)
- IL10RB (interleukin 10 receptor subunit beta)
- FDPS (farnesyl diphosphate synthase)
- NKD2 (NKD inhibitor of Wnt signaling pathway 2)
- HAS3 (hyaluronan synthase 3)
- RNF13 (ring finger protein 13)
- KCNK5 (potassium two pore domain channel subfamily K member 5)
- RNF145 (ring finger protein 145)
- GRN (granulin precursor)
- ADCY10 (adenylate cyclase 10)
- HMOX1 (heme oxygenase 1)
- TSPAN15 (tetraspanin 15)
- SC5D (sterol-C5-desaturase)
- CYP51A1 (cytochrome P450 family 51 subfamily A member 1)
- DGCR2 (DiGeorge syndrome critical region gene 2)
- DNAJC30 (DnaJ heat shock protein family (Hsp40) member C30)
- SLC38A2 (solute carrier family 38 member 2)
- KLK7 (kallikrein related peptidase 7)
- NTN1 (netrin 1)

Low expression (100):
- ZNF296 (zinc finger protein 296)
- ZNF76 (zinc finger protein 76)
- TP53 (tumor protein p53)
- CLN5 (CLN5 lysosomal BMP synthase)
- FOXD2 (forkhead box D2)
- ANKRD39 (ankyrin repeat domain 39)
- IFI30 (IFI30 lysosomal thiol reductase)
- TBC1D9 (TBC1 domain family member 9)
- HPSE (heparanase)
- COA5 (cytochrome c oxidase assembly factor 5)
- NAGA (alpha-N-acetylgalactosaminidase)
- NIPA2 (NIPA magnesium transporter 2)
- POMP (proteasome maturation protein)
- SKP2 (S-phase kinase associated protein 2)
- UBE2S (ubiquitin conjugating enzyme E2 S)
- ESCO2 (establishment of sister chromatid cohesion N-acetyltransferase 2)
- CDC20 (cell division cycle 20)
- TOP2A (DNA topoisomerase II alpha)
- ANKRD26 (ankyrin repeat domain 26)
- CCNF (cyclin F)
- HOXA9 (homeobox A9)
- NPC2 (NPC intracellular cholesterol transporter 2)
- NDUFB8 (NADH:ubiquinone oxidoreductase subunit B8)
- ZNF576 (zinc finger protein 576)
- DUSP7 (dual specificity phosphatase 7)
- ODC1 (ornithine decarboxylase 1)
- SYDE1 (synapse defective Rho GTPase activating protein 1)
- LGMN (legumain)
- ZRANB1 (zinc finger RANBP2-type containing 1)
- ZNRF2 (zinc and ring finger 2)
- HIKESHI (heat shock protein nuclear import factor hikeshi)
- NFE2L3 (NFE2 like bZIP transcription factor 3)
- PLK1 (polo like kinase 1)
- MAGEA6 (MAGE family member A6)
- RSAD1 (radical S-adenosyl methionine domain containing 1)
- NADK (NAD kinase)
- RNF166 (ring finger protein 166)
- PABPC1 (poly(A) binding protein cytoplasmic 1)
- CPVL (carboxypeptidase vitellogenic like)
- CRCP (CGRP receptor component)
- ZNF142 (zinc finger protein 142)
- GLUL (glutamate-ammonia ligase)
- ENC1 (ectodermal-neural cortex 1)
- BAG4 (BAG cochaperone 4)
- MRFAP1 (Morf4 family associated protein 1)
- DNAAF2 (dynein axonemal assembly factor 2)
- CCNB1 (cyclin B1)
- TK1 (thymidine kinase 1)
- NFYB (nuclear transcription factor Y subunit beta)
- NR2F2 (nuclear receptor subfamily 2 group F member 2)
- RAD51AP1 (RAD51 associated protein 1)
- ZNF367 (zinc finger protein 367)
- WWC2 (WW and C2 domain containing 2)
- SELENOW (selenoprotein W)
- TYMS (thymidylate synthetase)
- LTBP1 (latent transforming growth factor beta binding protein 1)
- DTL (denticleless E3 ubiquitin protein ligase adapter)
- BPNT2 (3'(2'), 5'-bisphosphate nucleotidase 2)
- SSNA1 (SS nuclear autoantigen 1)
- HSCB (HscB mitochondrial iron-sulfur cluster cochaperone)
- NFU1 (NFU1 iron-sulfur cluster scaffold)
- SH3BP4 (SH3 domain binding protein 4)
- ZNF227 (zinc finger protein 227)
- BOD1 (biorientation of chromosomes in cell division 1)
- GGA2 (golgi associated, gamma adaptin ear containing, ARF binding protein 2)
- PDSS1 (decaprenyl diphosphate synthase subunit 1)
- DONSON (DNA replication fork stabilization factor DONSON)
- FOXRED2 (FAD dependent oxidoreductase domain containing 2)
- RRM2 (ribonucleotide reductase regulatory subunit M2)
- GINS4 (GINS complex subunit 4)
- MKI67 (marker of proliferation Ki-67)
- PHF19 (PHD finger protein 19)
- MIS18A (MIS18 kinetochore protein A)
- CCNB2 (cyclin B2)
- SYTL3 (synaptotagmin like 3)
- MPP1 (MAGUK p55 scaffold protein 1)
- CHAC1 (ChaC glutathione specific gamma-glutamylcyclotransferase 1)
- PBK (PDZ binding kinase)
- SHCBP1 (SHC binding and spindle associated 1)
- AEN (apoptosis enhancing nuclease)
- UBE3D (ubiquitin protein ligase E3D)
- TTLL4 (tubulin tyrosine ligase like 4)
- OIP5 (Opa interacting protein 5)
- COX6B1 (cytochrome c oxidase subunit 6B1)
- ZCCHC17 (zinc finger CCHC-type containing 17)
- C5orf34 (chromosome 5 open reading frame 34)
- POLR3H (RNA polymerase III subunit H)
- AK6 (adenylate kinase 6)
- ZNHIT3 (zinc finger HIT-type containing 3)
- DLGAP5 (DLG associated protein 5)
- DEPDC1B (DEP domain containing 1B)
- SUV39H1 (SUV39H1 histone lysine methyltransferase)
- DAD1 (defender against cell death 1)
- CNOT7 (CCR4-NOT transcription complex subunit 7)
- KIF22 (kinesin family member 22)
- XTBD1 (XRN2 binding domain containing 1)
- SCARA3 (scavenger receptor class A member 3)
- TRMT112 (tRNA methyltransferase activator subunit 11-2)
- CCN1 (cellular communication network factor 1)
- CISD3 (CDGSH iron sulfur domain 3)

Gene list: SB-224289
Link: https://pubchem.ncbi.nlm.nih.gov/compound/3378093
